Organism: Homo sapiens
Source: Harmonizome dataset LINCS L1000 CMAP CRISPR Knockout Consensus Signatures
Set type: gene perturbation
Association: gene-gene associations by differential expression of gene A following perturbation of gene B
Measurement: gene expression by L1000 assay

Increased expression (250):
GAPDH, CHEK2, MAP7, C3, BAMBI, TSPAN8, CLIC5, GATA6, CDH1, ATF3, SLC39A8, LGALS13, FAM171A1, IKBKE, CCL20, CEMIP, AKR1B10, EPCAM, PDCD4, F2RL1, KRT20, FABP1, THBS2, HBB, NVL,
LGALS4, AQP3, NEBL, CLDN8, S100A10, C1S, PLLP, IFT52, TSPAN1, ATP5F1C, SLC26A3, ESRP1, GPX2, RARRES1, CSTA, GPA33, PKP2, SERPINA1, SELENOW, ST14, CCN2, ATP10B, ZFP36L2, MYO6, SLC1A1,
KRCC1, SNHG32, IL1R1, GMDS, LRRC19, TPPP3, DNAJC6, MAP2K5, TMEM255A, CRABP1, NOX1, ARHGAP15, CDC123, ARHGEF12, MS4A12, CLCA4, GSTO1, DYRK4, KRT19, DPYSL3, ABLIM1, GAS1, ETS2, CLTB, GRIA2,
UGT2B17, ACAA1, FERMT1, CXCL12, VSNL1, LEFTY1, ELF1, U2AF1, TM9SF3, SCGB2A1, RGS13, ADD3, CEACAM7, FDX1, KARS1, GALNT3, SERPINA5, ZDHHC6, ITM2C, ODC1, SNAP25, THBS1, VWA5A, MSRB2, MSLN,
TRIM36, SPAG6, RNASET2, BHLHE41, CXCL8, ADRA2A, HMGCS2, SGK1, COX6B1, CYBA, OPTN, PID1, PRKD3, PABPC3, SHTN1, RUVBL1, EPB41L4B, PMP2, DCHS1, EIF5A, PIK3IP1, SNCA, BRINP3, DCN, STMN2,
CHGB, HSBP1, RPP40, MFAP5, ACYP2, SCGB1A1, CIB1, MAL, GDI2, ANO10, CCNG1, CFAP298, AOC1, PCSK1, SPAG1, BTG2, DHRS7B, MEN1, DAXX, MUC2, SPA17, ADM, E2F2, SUPV3L1, LUM,
HSD11B2, ZG16, ALDH18A1, PADI2, RETREG1, RGS10, EIF3H, UGT2A3, SAT1, SLC44A4, CTNNB1, EEF1A2, PITX1, BCAS1, PRRG1, AQP8, TSPAN3, DHRS2, GUCY2C, RPS14P3, ABCA8, PSMB3, CAB39, CIAO2B, ALDH3B1,
GPRC5A, MUC5B, ALDH1A1, MBD2, CYP1B1, KCNK12, STATH, STMN4, COL10A1, PSMA7, BTG3, DYNLL1, CYFIP1, MBOAT2, VILL, CYB5R4, SHOC2, TDP2, DLK1, NANS, CLCA1, SPINK4, CALB2, GPNMB, HSPA12A,
ARHGAP44, CRISP3, PELI1, SNRPG, PLEKHF2, ZBED8, ASPN, SERPINA3, TEX10, CAMTA1, MYOT, TMBIM1, COX4I1, GATD3, NGRN, CDH17, LMBRD1, SHQ1, LYZ, CCT4, DTX4, CXCL14, SLC26A2, FGFR4, PTPRR,
MAB21L2, ACVR2A, SNAP91, MATN2, SIVA1, ECM2, NLGN4X, USP7, CDH3, TMEM9B, MLF1, KRT8, PIGR, CNOT4, GUCA2A, PLCE1, RPA3, MRPL19, MAP3K5, TASP1, PPIF, GPX3, AK1, SLC12A1, PEX11A

Decreased expression (247):
POLG2, GJA1, MXRA7, BRD4, FASN, IL2RB, SPRY1, DNAJA3, SPON2, TACSTD2, ACSL1, JMJD6, GOLGA8A, KANK2, PLBD1, DNMT3A, NETO2, FSTL1, TPBG, ITGAM, IFI44L, ALDH1A2, PCP4, F13A1, PRKAR1A,
TRIB2, BCHE, MGLL, NBPF10, TLN1, ACADVL, ENPP2, MGRN1, FCER1G, RUBCN, AGRN, ZNF586, NADK, TBL1X, CCL13, ACTN4, DMXL2, LPCAT1, LDOC1, FKBP1B, SLC39A6, DVL1, HOXB2, CCNL2, AZGP1,
EXOC7, ZFP36L1, KPNB1, RNASE1, PILRB, GNA11, SRRM2, SDC3, SIRT3, COL4A2, HOPX, CCL4, IFI44, RTL8C, SMURF2, ARL4A, IGFBP5, XIC, HCP5, NXN, APOBEC3G, MS4A4A, MRTFB, MMP2, SEC14L1,
TWIST1, PKD2, FCGR2B, PDGFC, RERE, USP32P2, TNS1, CITED2, SYNGR3, GLUL, VDAC1, LY6E, APOD, CDC42BPB, IGFBP2, SMAD7, ENO2, NEAT1, STC2, UBR4, TLE4, MECP2, KIF20A, XAF1, MNDA,
FBN2, P4HB, KRT1, CD209, FGFR1, CDK19, CSAD, TSPAN5, ARID1A, ZEB1, MED13, PRF1, DPYD, DESI1, FBXW2, SLC6A8, NFIC, G0S2, MET, PITPNC1, PHLDA1, LOXL2, AKAP12, ADAM9, WIZ,
VCL, CDK5RAP3, FABP4, COLEC12, ISG15, FGL2, XCL1, SAMSN1, MINK1, AMDHD2, OTUD3, PLPP3, AKR7A2, FCER2, TENT4A, FKBP11, MAML1, SETD5, MLPH, AHCYL1, CNN3, GABBR1, LEF1, CAV2, BHMT2,
PKD1, ECHDC2, NCF2, IL13RA2, HIC2, USP48, EVA1B, CHD9, FCGR2A, CSRP3, SMARCA4, PLEKHA5, IL11RA, CCL8, ANKRD11, GZMH, ZNF185, SPINK2, CANT1, ACTN1, HMG20B, CAV1, C1QB, TATDN2, LYPD3,
CBX1, HDHD5, DHDDS, MNT, NUP210, PIP5K1C, GFOD3P, S100A9, LAMA5, CD40, INHBB, PELO, EYA1, PRKCB, CDKN2A, PFN2, SRSF1, SLC1A3, KRT2, ZKSCAN1, TAX1BP3, AMOTL2, RXRA, IRS2, RHOB,
ATP2B4, FGR, S100A2, CCL17, REX1BD, SETBP1, ELP1, POLR1D, PLCB3, COL9A2, F2R, CAMKK2, IRF4, SHMT2, TMEM158, CIZ1, WWC3, EIF1AX, U2AF2, ETV5, CD84, RETREG2, TYMS, PTGIS, LRRC47,
RBL2, RACGAP1, HPGD, IRF7, NOTCH3, ADRB2, SLC4A2, HERC1, SPRY4, RASGRP1, KHSRP, DNM1, IGF2R, TSKU, CHST2, DENND4B, NID1, GSTA4, GNG10, FCGR3B, ELOVL5, TCF4

Set: STAT5A
signal transducer and activator of transcription 5A. The protein encoded by this gene is a member of the STAT family of transcription factors. In response to cytokines and growth factors, STAT family members are phosphorylated by the receptor associated kinases, and then form homo- or heterodimers that translocate to the cell nucleus where they act as transcription activators. This protein is activated by, and mediates the responses of many cell ligands, such as IL2, IL3, IL7 GM-CSF, erythropoietin, thrombopoietin, and different growth hormones. Activation of this protein in myeloma and lymphoma associated with a TEL/JAK2 gene fusion is independent of cell stimulus and has been shown to be essential for tumorigenesis. The mouse counterpart of this gene is found to induce the expression of BCL2L1/BCL-X(L), which suggests the antiapoptotic function of this gene in cells. Alternatively spliced transcript variants have been found for this gene. [provided by RefSeq, Dec 2013] (NCBI Entrez Gene Database, 6776)
Link: https://ncbi.nlm.nih.gov/gene/6776
